# FXR2

Organism: Homo sapiens
Source: CM4AI KOLF21J CRISPRi Gene Perturbation Atlas, Harmonizome

Up-regulated genes (247):
ABCA9 ABCB11 ACADL ACOT1 ACSL4 ACSS2 ACY3 ADAM21 ADAMTSL5 AGR2 AKR1B15 ALDH8A1 ALKBH6 ANKRD55 APOL3 ARGFX ARID3C ARL5C ASCL5 ATOH7 ATOX1 ATP1A2 B2M BDKRB1 BIN2
BMP6 C1orf162 C1QL2 CACNA1C CALCA CALHM3 CCDC27 CCDC59 CCDC91 CCNB3 CD160 CDC26 CDH13 CDKN2B CEP57 CFAP126 CFAP263 CHI3L2 CLDN16 CLDN2 COL6A5 COX18 CRX CTNNA2 CTRB1
CTU2 CYBB DDO DENND4B DMRT1 DNAJB13 DNASE1L2 DNTTIP2 DUOX2 EEF1B2 EFCAB5 EGR3 ELOC ENDOU EYS F2 FABP7 FAM90A1 FAM9C FANCE FBXO7 FCAR FCMR FGD2 FKBP14
FLVCR1 FMO2 FOLR2 FSHR GAL GAL3ST2 GALR3 GATA1 GEM GLYR1 GML GOLGA8N GP1BB GPR149 GPX1 GRAP2 GSTA1 H3-3A HACD3 HAL HHATL HHLA2 HNRNPD HORMAD2 HSF5
HSP90AA1 HTRA3 HYAL1 IL5 IL6 INSC INSM1 IP6K3 IQCJ IRAG2 IVD JMJD4 KATNAL2 KCNA7 KCNK10 KLHL35 KNCN LDHAL6A LGALS2 LIF LIPJ LIPK LKAAEAR1 LLPH LOC102724877
LOC124903317 LONRF3 LRRC73 LRRN4 LST1 MAPK8 MCTS1 MDFIC2 MEIS1 MIA MINDY4B MUC13 MUC22 MUCL3 MYBPC3 MYLK2 NANOGNB NANOS3 NCR3 NDUFB1 NEDD9 NME1 NNMT NOL8 NOS1
NOX1 NPRL3 NR5A2 NRN1 NUTM2G OASL OR10A2 OR14A16 OR2T8 OR4D2 P2RY4 PA2G4 PAGE4 PCDHGA12 PLA2G5 PLEKHN1 PNPLA1 PNRC1 POLR3B PRDM12 PRR18 PRR4 RAB41 RAD54L2 RADIL
RAET1E RALGAPA2 RALY RARRES2 RASA4 RASD2 RBX1 RELL2 RIPPLY3 RPA1 RPL15 RPL21 RPL41 RPS28 RPS29 SAP18 SAV1 SDSL SEC31A SGCA SGPP2 SHH SI SIT1 SKIC2
SKIC8 SLC15A2 SLC16A13 SLC26A7 SLC35E3 SLC39A6 SLC52A1 SLTM SMIM13 SMR3B SPMIP10 SPRR2G ST18 STAT3 TACR2 TAFA3 TAS1R3 TBC1D21 TDRD10 TECTA TEX48 TF TFAP2A THEMIS TLR6
TMEM40 TMIGD3 TNFAIP8 TNFRSF13B TNMD TNNI1 TPPP TPR TRIM7 TTPAL TXNDC2 UBE2NL VOPP1 VPS13B VSIR WNT1 WRN YKT6 ZC3H11A ZEB2 ZNF141 ZNF544
